Organism: Homo sapiens
Source: Harmonizome dataset Carcinogenome Chemical Perturbation Carcinogenicity Signatures
Set type: small molecule perturbation
Association: gene-small molecule perturbation associations by differential expression of gene following small molecule perturbation
Measurement: gene expression by L1000 assay

Increased expression (1000):
MSRA, RELB, MYLK, MCOLN1, PNKP, CXCL2, ADRB2, TREM1, ABCC5, E2F2, GNAI1, PPARG, HLA-DMA, KCNK1, CBR3, RRS1, ABHD6, NOL3, BIRC2, MUC1, MOK, JADE2, DYRK3, SCAND1, SSBP2,
GPC1, ARL4C, PRKCH, GPATCH8, KIF5C, MEF2C, COL11A1, CREB1, GET1, LOC122526780, GPER1, PCDH17, NOSIP, SPTLC2, COL9A1, LOXL1, OXCT1, CNMD, GSTZ1, THBS4, CD8A, DUSP8, OPRPN, WDTC1, MAST2,
COQ8A, POLR2K, S100A2, CYCS, WDR19, PHOX2A, GPR50, IKZF1, TRPM4, SPRED2, APBA1, E2F5, PCDHGA1, ACACB, SIRT3, OPRK1, ZNF385D, DYNLT3, FGF14, LALBA, SLC10A1, GNA13, IL1RAPL2, CRMP1, SHC1,
ILKAP, KCNN2, DCHS2, SHOX, RAB21, COL11A2, CD5, PCDHB1, AKR7A3, LILRB5, AMDHD2, FAM163A, ISOC2, STK16, PRDM8, GRPR, CYSLTR2, EFNB2, CER1, GMIP, KCNB1, CTF1, CNNM1, ADGRG1, SH3TC1,
GRM2, SNX7, ONECUT2, LOC107985101, SCN3A, VPS37B, NCKAP1L, GHRHR, ACOT2, DBH, NUP133, IKBKE, TNRC6B, BRINP1, ARMCX2, GTF2H4, KCNA3, APBB1IP, CCN3, CFAP69, EDN2, NXF2B, LRRC15, ARHGEF40, PDE6D,
PTPRT, INA, RIPOR1, SLC25A46, RFX2, HDAC3, RAB30, BMPR1B, ZNF154, ATP10A, FOXH1, TBX5, MICAL3, CYFIP2, TSHB, CYP2A7, UCP1, RANBP10, TM7SF2, IL12A, MXD4, GMPPA, TNN, GPATCH3, MAP3K10,
SGPP2, HSPA1A, PORCN, DCC, UBE2E3, MAGEA6, AMT, GPR88, PRR5, PDGFRB, DELE1, HSF4, TLR6, CCKAR, MINDY3, YPEL1, ADORA3, OR2H1, QPCTL, MAEA, JAKMIP2, B4GALNT1, TNFSF8, GABRQ, PCDHGA3,
SLC16A7, DCX, ARMCX1, NCAM2, TOM1L2, CTC1, VEZF1, APOBEC3F, GHRH, MAGEA1, DNAH6, NEK11, PCDHA6, CDON, PPP2R5B, RAD54L2, GPR52, GALNT2, POU4F2, NR1I3, VEGFD, YIF1B, CD180, PDE2A, MAB21L1,
ABCD2, ADAMTS2, OR10H3, SPTBN5, SLC38A7, ABCA4, AIRE, RCN3, SHC2, PRND, GNG13, CYP3A43, GPR3, FGF16, CACNA1B, PLEKHJ1, COL5A3, BHMT2, AANAT, SLC35F6, PANK3, MADCAM1, CACNG4, TSPYL4, ENAH,
MAPK7, PRDM5, SLC22A1, ATAT1, CX3CL1, COL10A1, WRAP53, CD8B, MLF1, SIX3, SIRT6, GPRC5D, OR1A1, GPX4, DIPK1A, TTC12, SPATA2L, KANSL3, AJAP1, NXPH4, CYTH4, IL5, HEYL, DOK3, MANEA,
RCVRN, TMLHE, DRP2, GATA1, GNL2, TCOF1, MMP17, AFF3, KIAA0040, SPIB, TEX13B, S1PR1, UBR7, KCNJ10, RNF14, INPPL1, RLN2, SNTG2, AMBN, MAGI2, NALF1, SERPINI1, STUB1, ZFHX4, FCRLB,
OMP, SDCBP, KSR1, SOX21, CHAD, GDAP1, BIK, NFATC4, RDH8, MEAF6, SAGE1, KATNIP, AGL, WDR46, LAMB3, NSG2, RNASE12, MAGED4B, ZFAND3, MELK, NHLRC1, DOC2B, PRRG3, SSTR1, GTF3C5,
DNMT3L, CTNNA3, HTR3B, SPMAP2, RNF25, CFAP74, TBC1D12, PLCG2, DROSHA, GFOD1, TRIO, MCF2L, LNPEP, HSPA13, GPX7, ST6GALNAC4, LRRC3, SIK3, LIMS2, B3GALT1, FCHO1, TBC1D15, RTN4, PENK, LDAH,
MAP3K14, TMX2, SSX1, HAO2, CRYBA1, CIDEC, IKZF4, OR11A1, FMO4, ASIC4, LRRC8E, SLC9A3, IRF5, SIRT1, ZBTB25, AGTR2, LIPE, ING4, DLX6, PRLH, PRDM11, DIP2C, NUDT13, OR10H2, TFF2,
UBFD1, PLXDC1, PGAM4, SCAMP5, KCNQ4, RUNDC3B, PRR36, NMNAT2, CLASRP, LRTM1, GPR173, DNAJC1, HLA-DOA, CD4, USP5, USP11, ZNF623, SLC6A12, RAB4A, PCDHB6, OCEL1, SMARCB1, MST1R, SELENOF, CHST8,
KDM8, HIPK2, ERCC2, IFNW1, DTX3, POMC, TBC1D16, DNAAF3, EXTL1, CEP85, GALR3, PNOC, APBA3, ELMO3, HHLA1, ARMC1, DLK1, WHRN, ALX4, B4GALT3, KCNA4, RAD21, LY9, VWA7, MAP3K6,
OPLAH, CRYGA, GAGE1, OR2S2, IKZF3, STAB1, PAPPA2, OCM2, APBB3, TDRD12, CHRNG, FTSJ3, CUEDC1, LOC124908558, MPDU1, PCDHB13, CHST1, RFX3, IL6R, KCNS1, KLHL21, PSD3, PSPN, GALP, ADGRF5,
TDRD3, PDE6A, SCG2, NPPA, ESR2, MZB1, GCGR, GABRA4, RIMBP2, KCNH4, FEV, GYS2, SERF1A, ELF5, DNM1L, PCDHA4, AQP7, FOXO3, P2RX6, MC4R, CDKL2, PAX7, ZC4H2, AQP6, PPFIA2,
SV2C, ZNF324, PYCR1, TLX3, EYA3, MASP2, COG2, IL13, SLC6A13, UNC119B, CST2, SLC45A2, TRABD, GNG7, GML, RDH16, TTLL1, MTNR1B, IL5RA, CLDN14, THBS3, RUNX3, NEUROD6, TNFRSF17, AP2B1,
GYG2, PRAMEF12, KLF7, CAPN10, BHMT, ZNF142, B3GALT5, CCR3, TAF9B, BPY2B, CCDC40, TNFSF18, GALK1, ZBTB35, SHBG, GRIK3, CYTH1, ZNF132, PRDM14, SGMS1, RGS9BP, HAP1, IL12RB1, MELTF, NEUROD4,
SLC16A2, KLF12, LIM2, GPR21, PRKCE, CHMP6, BAD, SLC8A1, SIGLEC8, MPIG6B, CLCN4, MAP1B, CA7, CNTN5, ZNF783, SMARCAL1, TLL2, SASH3, AXL, MMP19, CACNA2D1, IL23A, CCNG2, PFKFB1, CD72,
PLD2, CALB2, GPT, DGKQ, ASB4, RHOBTB2, COL4A1, HOXA3, TMEM8B, HSPB7, OR10C1, CCDC57, PCNX2, SNTG1, B3GNT3, ZDHHC3, BLK, FSHB, KCNAB3, CTRB2, TAS2R3, CIITA, PRSS50, CYP2A6, IFNA1,
PTN, RALGDS, CSHL1, CAPN9, SYNGR4, ACADSB, KLRC4-KLRK1, HOXD3, MYBPC3, AURKC, ADAMTSL4, UCKL1, LRRC31, INO80B, TOP3B, SBDS, ZNF550, SMARCC2, ACSM5, TRAIP, HOXC5, THY1, ARHGAP8, OR5I1, BMP15,
RIC3, CASS4, ACSM2A, MAP7D3, CCDC69, DCUN1D4, ASCL3, SLC25A20, AMHR2, GNA12, UBXN2B, GRIP2, NOCT, MAGEA12, MYO9B, APP, CCR2, FZD9, MAP3K3, F8, FAH, AVPR1A, SAP30L, NUDT1, PON1,
FTCD, PLD3, GRAPL, DAPK3, SPON2, CCNP, RDH5, PLPPR4, KRT76, NPBWR2, TRPM8, BAIAP2, S100A3, FOXI1, COBL, VCY1B, TRPC3, POMT2, TBCEL, CACNB2, KYAT1, PACSIN2, PLXNA1, WRNIP1, PHACTR1,
SPANXB1, PBX3, ENTPD5, NKX3-1, IL4, PID1, TRPV4, PHOX2B, MC3R, DAO, NEMP1, BCOR, MCPH1, HIVEP3, KLRD1, CASR, DAZAP1, AVPR2, ST8SIA4, SOX11, SIGLEC9, ATP5ME, AKAP13, OR52A1, CCL14,
CSN1S1, SCN2A, FARP2, SPTB, ZNF510, SPINT4, RGS11, OR2W1, TERF1, CBX2, FN3K, PITPNM3, LGALS13, G6PC2, TMEM39B, MBOAT2, NPHP1, RTEL1, DHDDS, FAAP20, GBA3, ASB6, KRT36, HTR1B, PRL,
DCLK1, KLF15, LOC102723996, CAMK1G, FAM131A, HTR4, ACOXL, DRD2, SLC4A3, SPAG7, PCDH7, CACNA1H, GNB3, IL36A, ACAN, TIMP4, CXCL3, KCNJ5, SIGLEC1, CYP2C19, BICRA, TBC1D17, ZBTB16, PSME3IP1, TMOD2,
EHMT1, GJB4, GHSR, CHRM5, STIMATE, NIPSNAP3B, CPLANE2, POU6F2, BLTP3B, DMXL1, VDR, ITPKC, ASPN, CHRNA3, DTNA, IL16, SIK2, HCN4, GP9, ADCYAP1, CTTN, GPR31, GPR6, FAM110B, TNS4,
LRRTM2, FZD7, OSBPL7, TNIP1, CCL2, DYNC2H1, CASD1, DMWD, MAGEA10, N4BP3, POU1F1, TOGARAM1, GABRB1, FBXO40, HOXC8, COL14A1, LMNA, SCN9A, OR1F1, CD36, AMN, TEC, PLEKHA6, PEX5L, MEF2B,
ZBTB5, PLA2G15, OPRL1, PPP1R3A, PHKG1, PATZ1, SLC9A1, CCL23, GNAT2, CCDC28A, PLEKHS1, GH2, MCHR1, MCF2, COMMD3-BMI1, RND2, DNAJC12, POLG2, PEX16, LCAT, LRRN2, CAMK1, TCP11L1, NR5A1, ZNF232,
TMEM143, NRTN, TP73, ERVMER34-1, CHRNB2, IFNA21, ANKRD10, OPA3, SEMA4G, MAGEC1, FBXO38, MATN1, SIL1, FSHR, SH2D2A, RAPGEF1, PPP5C, SPATA6L, MERTK, ADARB2, MYH7B, PLAGL1, NTN1, GRID2, OSBPL8,
SLC35A3, SLC34A1, FKBP5, GP6, CREB3L1, CPNE2, MTMR12, OXTR, FGF4, MED17, CNKSR3, LOC114841035, NRG2, ANP32D, FRS2, CKB, DRD5, GABRG3, RABAC1, FNDC4, PRH1-TAS2R14, NDST4, BARD1, FCMR, PDK2,
LUZP2, OR1D2, SGCE, SLC2A4RG, GNRHR, NTNG2, GUCY1A1, TACO1, PACC1, MYL6, P3H3, CISD1, CD6, OR2J3, TIMM17B, TUBB2B, ZNF548, MTMR10, HSD17B14, NAA11, GPR162, FKBP11, PANX1, SEMG1, ANKRD49,
MAPKAPK5, CLPTM1, MYL4, MATN4, SLC30A4, BBOF1, ZNF671, SSTR4, LOC100652777, GALR2, PRDM12, GRM5, CNTFR, GLRA2, BEAN1, ZNF358, SALL2, HAND2, CAVIN3, XPOT, CHRNB3, REC8, CCL1, GRIN2D, IFNA8,
TRPS1, PTGFR, HGFAC, RXYLT1, CYP4F11, BCORL1, CFHR5, ETNK2, SMARCD1, DDR1, EDN1, LSAMP, LMX1B, AMH, OR1G1, MPP2, UCMA, KLF6, RAB4B, MAPK8, TNK1, IRF4, POU2F1, GNB1, FOXN1,
PTPRN, ACTL6B, FOXE3, NBEA, RBMY1J, CELF3, CAMK1D, DNAJB5, GPLD1, ATXN7L3B, MC1R, TAS2R4, HPR, SYT12, CYP3A5, KRTAP5-3, THRB, CD37, TRIM46, TBC1D1, CD3E, RBM22, MAPKAPK2, EXOSC10, FRS3,
CPLANE1, DLGAP2, EFNA2, CD101, FGF22, NFKB1, GMEB1, ZC2HC1C, COL19A1, FOXP3, RXFP3, NR1I2, PABPC3, YIPF1, RIMS3, PLEKHB1, PRMT7, ZNF343, PHYH, ZBTB33, ARMCX3, SLC18A3, DNAAF2, LCN1, AEBP1,
LUZP4, ALDH8A1, NDOR1, ZFP2, CEP104, MYO3A, PDGFB, SMNDC1, IL11, COPS8, GDPD2, DNAJC28, REEP2, MMAB, PLAU, GRK1, TUB, PXMP2, PSEN2, GABRB2, TRIM49D2, SFSWAP, HIVEP2, AGO3, LECT2,
OR7A10, TRIM66, SH2D3C, ADGRB2, ATG13, ZNF446, CACNG2, TCP10L, MXRA8, CRYBB1, PUF60, VIPR2, KCNC3, ZNF225, HIGD1B, MRPS16, ITGAX, PRRX2, COPZ2, SH2B2, KIF17, HLA-DQB2, TTC3, SS18L1, ALCAM

Decreased expression (638):
LDHD, HSD17B11, IARS2, POLR2I, PPP2R3C, RPIA, ARID5B, SLC35F2, DNAJA3, PCNA, BLMH, TIMM9, ELAC2, MCM3, ST6GALNAC2, DERA, ADI1, CRK, CST3, CCNB2, TMEM147, HSD17B10, LAMTOR5, GRN, ANXA4,
PSMA4, MS4A3, MNDA, MAP2K1, MAPK13, TLCD3A, PIK3CB, VDAC1, SUV39H1, PPM1G, FAT1, PRKCD, MGAM, ELANE, C5, TSPAN14, CCNJ, GYG1, PSMD6, NQO1, APOE, WDR76, SRPRB, BPI, TIPIN,
ANXA3, CCND2, MRPS22, GPBP1L1, CAPZA1, SAE1, RETN, NME4, GABPB1, ARHGAP5, RPS6KB1, MMP8, MSX2, CHAMP1, PSME2, TNFSF14, ATAD2B, ANKRD27, EIF3I, PSMA3, SLC2A14, LPGAT1, AUNIP, RAB11A, CHEK1,
HOOK3, CTSH, CRLF3, SLC2A3, PSMF1, ZNF146, WDR82, DDX41, CDPF1, LGALS3, COX6B1, TUBGCP5, CDC42, TMED3, CDC42SE1, CHIC2, WDR43, SYNE2, MKRN1, GHR, NT5DC2, TBCB, MID1IP1, NCAPG2, GINS1,
MGA, CTSG, USP3, ZNF318, EGF, MKRN2, UNG, VAPB, NUP37, RBBP5, TEAD1, S100A8, DYRK4, MAPK6, RCC1L, ORM1, ACAP1, TALDO1, GSTK1, FLNA, UBE2E1, TATDN2, PLBD1, CKMT1A, S100A12,
DEK, ZC3HAV1, SEC23A, RAB5IF, RNASE3, NUBPL, CALM3, E2F8, EIF5, AP1G1, SPG21, SPATS2, NOLC1, PSMB7, PDZD8, LRRC1, RARRES1, MVP, ABCF3, FKBP14, SH3YL1, PRPS2, NDUFAF1, CEACAM8, EXT1,
RBM42, ZNF106, EXOSC8, CMPK1, STOM, BCL2A1, ERLIN1, CPAP, CYFIP1, LRRC17, NXT1, ZC3H4, SNX3, KDM7A, RFXAP, BRINP2, COPG1, ADAMDEC1, PPID, HSPB8, COG5, PDIA3, MOSPD2, KIZ, IL17RA,
IPO13, CAPNS1, HMOX1, ALDH18A1, BNIP2, PTPN3, PUS7, DRAM1, ZKSCAN2, TRIAP1, FBXL12, SELENOT, RNPEP, NRCAM, SUPT20H, AXIN1, TOMM6, ZBTB32, DUSP14, HYOU1, ATRAID, LAMP2, KIF23, TRIM16, SERPINB1,
TMEM50A, LOC127933115, CORO7-PAM16, NIP7, FBRS, APOBR, TRAPPC6A, SUCLG2, GOLGA4, CLTC, MCM6, ATG7, MUC13, AURKA, MLST8, AIFM1, PAQR4, PCLAF, TINAGL1, SLC26A4, SRPK1, XYLT2, ARF5, SLC12A8, CCDC22,
IDE, PROSER1, MZT2A, MSL2, SMG1, PLA1A, WWTR1, ZDHHC6, ZNF292, IGBP1, PRCP, SNRPB2, CEP192, MOSPD1, MAP2K5, PTDSS2, NOP10, DEFA4, ARPP19, MRPS7, ERAP2, MRPL18, PISD, TUBGCP4, CEACAM1,
PDE8A, MTUS1, PAAF1, PLEKHG3, STX8, PHKB, ACOT13, CTSA, IL22RA1, AFG2B, ADPGK, EIF3B, USP48, LXN, LUC7L2, XPO4, MORF4L1, ID2, PPIP5K1, TM4SF20, ATP9A, TMOD3, QPCT, NHP2, PGCKA1,
FOLR3, IPCEF1, POMP, LSM14A, MPHOSPH8, BAZ1A, PSMA1, B4GALT5, TIPARP, UBQLN2, USP8, RASSF2, SNRPC, GOLGA8F, FAF1, APMAP, ATP6AP1, LMO2, GABARAPL2, S100A9, DHRS2, GMCL1, RIOK3, ARL2, EIF4G1,
QSOX1, ATP12A, SEC11A, CDKN2B, ITGA2, MRPL58, EDEM1, SYPL1, HSBP1, UCK2, GLRX, RHOT1, INSL3, PEBP1, RPN1, TMEM214, GSTO1, AKAP10, TERF2IP, SEH1L, DEFA3, MICAL1, MOAP1, ABCE1, CNBP,
CEP63, FKBP1C, MPO, TXNRD1, ATP6AP2, PTPN9, MSRB1, GTPBP8, TEX264, MRPL23, HADHB, GALNS, SALL1, DHRS3, COL21A1, PSRC1, SATB1, APEX2, RFX7, SERPINB4, SBNO1, ADCY7, CCNH, IL1B, SOX9,
ARL8B, S100P, GLTP, PON2, F3, VTN, ZCCHC2, TRAPPC2L, TENT5C, AK6, FCN1, RPL23, NFU1, TNFSF9, DLG1, EMID1, PDCD6IP, EIF4H, ZNF274, TMEM230, ENC1, CASP2, ABCC2, HNRNPF, SNAP23,
PYCARD, VANGL1, CANX, PEF1, ATP5MJ, PTPRF, AZU1, GSTM3, DDX1, TP53BP1, NGRN, TM9SF2, RAPGEFL1, GTF2H1, MAPK14, CAPZA2, CENPE, UBP1, DOCK3, GSTP1, PTCD3, RRP9, CNTRL, MEMO1, RFWD3,
SCPEP1, DBR1, RNF187, FAM8A1, DEF6, RMDN3, ROCK1, ISG20L2, RAD50, RPRM, SNX5, KARS1, NOL11, SLC35A1, PTPRA, MTX2, CNKSR1, SCGB2A1, UFC1, MANBA, MRTO4, SPARCL1, NUP58, VAMP7, SECTM1,
RPS12, SEC22B, CALML5, UBE4A, ASCC3, BHLHE40, MED28, NRBP1, SKIC8, UNC13B, PLSCR4, TIMCC, POLR3K, HIRA, IFT140, LTBR, TBC1D4, TRIM37, PSMG1, GABBR2, COA3, IL10RB, P4HB, PROS1, SUCLA2,
HTD2, DCP2, ALDH9A1, ANXA11, RMND1, CRYZ, CYP27B1, TIMELESS, EIF5AL1, METTL25B, PIP5K1B, MYLIP, ZFYVE16, ZWINT, DBNDD2, SLC24A3, MGRN1, ZNF263, SNAPC5, SARS1, CLDN1, ZNF516, PCID2, SLC25A12, VNN2,
SLC12A9, HOXB3, SUCO, NRDC, NBPF19, PSTPIP2, PRDX4, MPZL1, TOR4A, CEBPB, POC1B-GALNT4, DNAJC13, PYGL, PUDP, HAPLN1, TFAP2C, ATP1A2, SPINT1, MZT2B, MSH2, FUT1, CLPX, MFAP1, SPATA20, HBD,
SNCB, ANXA13, MRPL11, TULP4, MEP1A, MAP3K4, PGLYRP1, DDOST, TBC1D10B, NQO2, SULT2B1, CDK6, DENND10, DCAF6, RTF1, DPM3, AIMP1, DENND4C, PEX11B, MKKS, HEG1, FBXO9, OBI1, CRCT1, ZNF652,
SIKE1, POLA1, ANAPC1, SMARCD3, PRPF38B, KPNA3, GK, ERMP1, STAT5B, SPPL2A, NOTCH2NLB, LTBP1, SF3B3, EIF3CL, ACTN1, PSMA6, RAB8A, PPP3R1, LIMK2, MLC1, COIL, COG4, OIP5, NMI, BECN1,
AMZ2, S100A7, CEP152, EEF2KMT, HELLS, NPIPA6, ZNF394, CYP4F3, NDUFB11, LTA, CYP24A1, LOC128125822, PKN1, BRCC3, IST1, EIF2S3, COPS7A, RPL4, TRIM5, CRYGD, HMOX2, UTP18, NBEAL2, TPGS2, MTHFD1,
MOB1A, VWA8, TUBD1, PHOSPHO2-KLHL23, AKTIP, ORC3, C1GALT1C1, WDR1, PSMA5, RBM28, GAPVD1, LLGL2, PANK2, SLCO4C1, MAFF, NUDT15, THAP11, PFDN2, TMC6, HERC2, NIT2, BNC2, APOBEC3C, MAN2C1, IVL,
LOC128966622, PCYT2, COL1A2, RABGGTA, FASN, SUPV3L1, TYROBP, VTI1B, VPS28, ATOX1, NPR2, ITPKA, ERLIN2, EHD4, MRPL39, GEMIN2, SPACA9, PRC1, LDHC, HSPA1B, RPLP1, PPP1R12A, SIRPA, NCF1, CCL19,
POF1B, PTPN1, UPF3B, SLC4A1AP, YTHDF1, TNF, NAA16, RAB1A, LHFPL2, GNL3L, RNMT, SLC27A6, ATP6V0C

Set: CRCGN011_HEPG2_24H:M13
n-(4-ethoxyphenyl)urea 21.27 um perturbation at 24 h in HEPG2 (Carcinogenome)
